Gene set: Prinomastat-500 uM in DMSO-Rat-Primary rat hepatocytes-1d
Species: Rattus norvegicus
Database: Enrichr library DrugMatrix
Set type: genes differentially expressed in rat or human cells and tissues after a compound
Resource: https://ntp.niehs.nih.gov/drugmatrix/

Up-regulated or higher (260):
Abcb11, Abcc2, Abcd3, Abhd17c, Abhd2, Acaa1b, Acaa2, Acadl, Acadvl, Acat1, Acly, Acox1, Acsl1, Acsl3, Acsl4, Acy1, Adh1c, Adora3, Adtrp, Aig1, Akr1c14, Akt2, Alb, Aldh3a2, Amfr,
Anapc11, Anxa5, Ap1ar, Apoa5, Arl8b, Asah1, Asns, Atg101, Atp5f1c, Atp5mc3, Atp6ap2, Atp6v0b, Atp6v1a, Banf1, Bola3, Bzw1, C1qbp, C4bpa, C9, Canx, Cd36, Cdh17, Chac1, Chkb, Chmp5,
Cisd1, Cisd3, Cmbl, Cmss1, Cnn3, Comt, Comtd1, Cox17, Cp, Cpt1a, Cpt1b, Crat, Creg1, Creld2, Crot, Csad, Cstb, Cth, Ctsl, Cxcl1, Cyb5a, Cyp1a1, Cyp2c22, Cyp2c6, Cyp3a23-3a1,
Cyp51, Dclre1a, Ddx27, Decr1, Degs1, Dgat2, Dnajc3, Dpm2, Dpp7, Eef1b2, Eef1g, Ehhadh, Eif2s1, Eif2s2, Eif5, Elovl1, Emc6, Enc1, Ephx2, Etf1, Ets2, Fads1, Fbxo6, Fdft1, Fermt2,
Fez2, Fgfr2, Fkbp11, G0s2, G6pd, Gars1, Gem, Gk, Glod5, Glul, Gnb1, Gpnmb, Grhpr, Grn, Gspt1, Gsta2, Habp4, Hacl1, Hadh, Hadhb, Herpud1, Hif1a, Hmga2, Hmgcs1, Hnrnpk,
Hspa5, Hspe1, Iars1, Idi1, Ifrd1, Itpa, Jagn1, Kpna3, Lamp1, Lamtor1, Ldha, Lrpprc, Lrrc42, Lss, Mag, Manba, Manf, Mat1a, Mgmt, Mgst1, Mlycd, Mogs, Mrpl10, Mrpl30, Mrps14,
Mrps18b, Mrps7, Msmo1, Mthfd2, Mvd, Mvk, Napa, Naxd, Ndufb8, Nlgn2, Nme2, Nme6, Npc2, Nptxr, Nqo1, Nsun2, Nudt7, Odc1, Ola1, P2ry2, Pabir1, Pacc1, Pdcd2, Pdia4, Pdk4,
Pecr, Pgrmc2, Phb2, Plin3, Plpp5, Pmvk, Pnpla2, Polr2i, Popdc2, Ppcs, Ppp2ca, Prelid1, Prp2, Prph, Psat1, Psmd2, Psph, Ran, Rbpms2, Retsat, Rexo2, RGD1561181, RGD1563521, RGD1565157, Rnf10,
Rnps1, Rpl10, Rpl12, Rpl21, Rpl23, Rpl32, Rpl6, Rps10, Rps11, Rps20, Rps8, Rraga, Rufy1, Sar1b, Sars1, Sc5d, Sec11a, Secisbp2l, Serp1, Sigmar1, Skic8, Slc17a5, Slc27a2, Slc3a2, Sod2,
Ssna1, Ssr2, Stk10, Sub1, Tacr1, Tars1, Tceal8, Tecpr1, Tgif1, Thap3, Timm17a, Tmem134, Tmem147, Tmem14c, Tmem150a, Tmem256, Tmem41a, Tmem50a, Tprg1l, Trnt1, Tsku, Txn1, Uap1l1, Ube2f, Ubl4a,
Ubqln1, Ugdh, Vdac2, Vps29, Wbp2, Xpo1, Yars1, Ybx3, Ywhag, Zc3h15-ps3

Down-regulated or lower (340):
Acta1, Acta2, Adm, Adss2, Agrn, Agt, Akr1a1, Akr7a3, Alad, Alcam, Ang, Anp32a, Apcs, Apoa1, Apoa2, Apoc1, Apoe, Arap1, Arf4, Arl6, Arl6ip5, Asgr1, Atosb, Atp5f1d, Atp5mc2,
Atp5mf, Atp5pb, Atp5po, Avpr1a, Azgp1, Babam2, Bag3, Bcap31, Bmp1, Bsg, C10h5orf15, C2, Ca3, Calm2, Carhsp1, Cav1, Ccdc47, Ccl2, Ccl6, Ccn2, Cd1d1, Cd276, Cd63, Cd74, Cdc42,
Cdh1, Cdo1, Cfi, Cfl1, Cideb, Cldn3, Clu, Cnih4, Cnp, Col18a1, Col4a1, Copb2, Cope, Copz1, Cpb2, Cpd, Cr1l, Crem, Cryab, Crym, Csrp1, Cxcl11, Cxcl16, Cxcl9, Cxxc5,
Cyp1a2, Cyp26b1, Cyp2a2, Cyp2e1, Cyp3a18, Cyp4f6, Ddx6, Dhrs1, Dio3, Dlc1, Dnpep, Dram2, Dsp, Dstn, Dusp3, Dynll1, Ei24, Eif4e2, Emc10, Emc3, Enpep, Enpp1, Ephx1, Ethe1, Etnk1,
F10, F5, Fads3, Fam162a, Fat1, Fetub, Flna, Fndc3b, Fth1, Gamt, Gbe1, Gc, Gclc, Gclm, Glmp, Gnpnat1, Gpx2, Gstm1, Gsta3, Gstp1, Gstt3, Hao2, Havcr1, Helz2, Hmgn1, Hmox1,
Hnrnpa1, Hp, Hrg, Hsd17b6, HSD3B, Hspa8, Hspb8, Id3, Il1rap, Ilk, Irf7, Isy1, Itgb1, Itih3, Itm2c, Jun, Kank1, Kcna2, Kdelr1, Klf6, Pnp, Lamp2, Lcn2, Ldhal1, Lgals3,
LOC100125365, LOC100910973, LOC120101643, LOC685548, Lsr, Lurap1l, Lypla2, Maob, Map3k12, Marcksl1, Mat2b, Mfge8, Mgat1, Mif, Mpc1, Mpnd, Mrpl18, Mtarc2, Mtmr11, Mtmr6, Mxd4, Myadm, Myh9, Nap1l4, Ndfip1,
Ndufa5, Ndufb10, Nedd4, Nedd8, Nfe2l2, Ninj1, Nipsnap3a, Nop53, Npm1, Nr0b2, Nrep, Nudt21, Orm1, Ostf1, P4ha2, P4hb, Pah, Palm2akap2, Pdia3, Pdlim1, Pdlim5, Pfdn1, Pgam1, Pgap6, Pgk1,
Pgrmc1, Phlda3, Pkdcc, Pkp2, Plaat3, Plat, Plbd2, Plcg1, Plg, Pnrc1, Pon1, Ppp1cc, Prcp, Prdx2, Prdx4, Proc, Prps1, Psma1, Psma2, Psma4, Psma5, Psmb10, Psmb9, Psmc1, Psmc2,
Psme1, Psme2, Psme4, Ptgr1, Pttg1ip, Pyroxd2, Rab11fip5, Rack1, Raly, Rarres2, Rbbp7, Rbm3, Rbp1, Reln, Resf1, RGD1564906, Rhoa, Rhoc, Rida, Rnase4, Rnls, Rpl10a, Rpl39, Rps19, Rps6,
Rpsa, Rras2, Rrp7a, RT1-Da, S100a10, S100a16, Sdhb, Selenbp1, Selenop, Selenow, Serpina10, Serpina3c, Serpina3m, Serpinb9, Sertad2, Sh3bgr, Skap2, Slc16a3, Slc22a1, Slc22a18, Slc25a3, Slc31a2, Slc39a4, Slc40a1, Slc48a1,
Snrpel1, Sod1, Sorbs2, Sox4, Sparc, Spp2, Sptbn1, Sqor, Srd5a1, Srrm2, Srxn1, Stap2, Stmn1, Stmp1, Sult1a1, Sult1e1, Swi5, Tagln, Tagln2, Tceal9, Tcp1, Tes, Tln1, Tm4sf4, Tmed10,
Tmed9, Tmem176a, Tmem205, Tmem43, Tpm4, Tpt1, Trak2, Tram1, Trim27, Trim28, Tsc22d1, Tspan3, Tspan31, Ttyh3, Tuba1b, Tubb4b, Tubb5, Ube2b, Ube2l6, Ubl3, Ugp2, UGT1A6, Uqcrh, Urah, Urod,
Usp14, Usp3, Usp5, Vkorc1, Vmp1, Vps9d1, Vtn, Wdr1, Wfdc2, Xpc, Xpo7, Zfp36l1, Znrf1, Zwint
